Organism: Homo sapiens
Source: CM4AI KOLF21J CRISPRi Gene Perturbation Atlas, Harmonizome

Up-regulated genes (247):
ABCB11 ACSL5 ADAM7 ADGRG3 AHNAK2 ALLC ALOXE3 AP1S1 APLN APOA1 APOBEC2 APOBEC3G ARFGEF3 ARHGAP15 ARHGEF15 ART4 ASIC4 ATOH7 AWAT2 BAAT BATF BPHL C10orf67 C16orf54 C17orf78
C19orf38 C1orf53 C22orf31 C2CD4B CACNG4 CALHM3 CALML5 CASQ1 CCDC178 CCDC83 CCNB3 CD274 CD300A CDC20B CDC42EP2 CDIPT CDK5R2 CEP135 CFAP141 CFAP157 CH25H CHAT CHIT1 CIMIP3 CISH
CLEC18B COL9A2 CPB1 CRYGA CSF3R CUX2 CYB561D1 CYP24A1 CYP2C19 CYP2C9 CYP4A11 CYP4B1 CYS1 DCAF6 DCTN6 DEFB109B DLK2 DNAAF6 DNAJC1 DNM3 DUSP26 DYDC1 ERICH6B ETV2 ETV3L
EXOC3L1 EXTL1 F5 FAM107A FAM153A FAM240A FBXO40 FGD2 FGF18 FGF7 FNDC5 G0S2 GALR3 GATD1 GCOM1 GCSAM GIPC3 GJB6 GLUD2 GMFG GNLY GOLGA6D GP1BB GP6 GPRC5D
GRIN2C GSDMC H4C13 HAL HAO2 HCRTR2 HES6 HSPA1L HTR1F ICAM4 IFI30 IFI35 IGFL3 INHBB ISM2 KCNA6 KCNIP3 KCNJ1 KCNK7 KCTD4 KLHL34 LGALS12 LRATD2 LRRC38 LRRIQ1
LYNX1 MFAP5 MGAT4D MMP3 MSH3 MYBPC3 MYEOV MYH13 MYH7B MYO1E NFKBIE NGB NKPD1 NLRP14 NME8 NOTUM NPFFR1 NPIPA9 NPM1 NRIP3 NTN5 NUDT14 NWD2 OCM2 OR1B1
OR2A5 OR2J3 OR5B2 OVOL1 P2RX3 P2RY6 PABPC1L2A PARG PATE1 PAX7 PCDH8 PCDHA11 PCGF2 PDCL2 PDE1B PGA5 PGLYRP3 PIF1 PLA2G4E PLPP4 PNPLA1 PPP1R15A PRCD PRDM8 PRG4
PRM1 PRR20G PRR29 PRTN3 PTPRQ PVALEF PXT1 RASA4B REP15 RNASE1 RPS15 RPS26 RRAD S100Z SCN3A SCN3B SCNN1D SDR9C7 SERPINA10 SERPINB2 SGCG SH3BP5 SIDT1 SIX6 SLC22A24
SLC22A8 SLC5A1 SLC6A3 SMPD3 SP3 SPAM1 SPATA3 STAB1 SVEP1 SVIP SYNE3 TAL2 TEKT5 TEX26 TGM2 TGM3 THRSP TIMM9 TLDC2 TLR8 TMED6 TMEM132E TMEM176A TMEM204 TMEM217
TMEM268 TMEM40 TMPRSS5 TMX3 TOP2B TRIM15 TRPM7 TSPAN1 TTR TUBB2B UCP3 UMAD1 UMOD UNC119B VGLL3 WFDC8 ZBED6 ZMYND12 ZNF132 ZNF285 ZNF514 ZNF98

Silenced gene: H3C6
